BRD-K91019833
Homo sapiens, Harmonizome dataset LINCS L1000 CMAP Chemical Perturbation Consensus Signatures

Set type: small molecule perturbation
Association: gene-small molecule associations by differential expression of gene following small molecule perturbation
Measurement: gene expression by L1000 assay

Increased expression (4):
- SYNGR3 (synaptogyrin 3)
- SACS (sacsin molecular chaperone)
- BMP4 (bone morphogenetic protein 4)
- CACNA2D2 (calcium voltage-gated channel auxiliary subunit alpha2delta 2)

Decreased expression (6):
ATP6V1D ZDHHC6 SUZ12 IKZF1 EIF2B2 ADAM10
